Organism: Homo sapiens
Source: Harmonizome dataset Tahoe Therapeutics Tahoe 100M Perturbation Atlas
Set type: drug perturbation
Association: gene-drug perturbation associations by differential expression of gene following drug perturbation
Measurement: gene expression by RNA-seq

Increased expression (100):
- MGAT5 (alpha-1,6-mannosylglycoprotein 6-beta-N-acetylglucosaminyltransferase)
- PPP2R2A (protein phosphatase 2 regulatory subunit Balpha)
- HSPA8 (heat shock protein family A (Hsp70) member 8)
- TPT1 (tumor protein, translationally-controlled 1)
- SNX9 (sorting nexin 9)
- MED13L (mediator complex subunit 13L)
- PDE4B (phosphodiesterase 4B)
- RPS6 (ribosomal protein S6)
- EEF1A1 (eukaryotic translation elongation factor 1 alpha 1)
- KDM6A (lysine demethylase 6A)
- SLC2A1 (solute carrier family 2 member 1)
- AGAP1 (ArfGAP with GTPase domain, ankyrin repeat and PH domain 1)
- ATXN1 (ataxin 1)
- ANKRD11 (ankyrin repeat domain 11)
- COG5 (component of oligomeric golgi complex 5)
- RPS12 (ribosomal protein S12)
- MYO5B (myosin VB)
- USP3 (ubiquitin specific peptidase 3)
- PTMA (prothymosin alpha)
- YWHAZ (tyrosine 3-monooxygenase/tryptophan 5-monooxygenase activation protein zeta)
- ZNF292 (zinc finger protein 292)
- KMT2C (lysine methyltransferase 2C)
- ESYT2 (extended synaptotagmin 2)
- LAMB3 (laminin subunit beta 3)
- NDRG1 (N-myc downstream regulated 1)
- FHIP1A (FHF complex subunit HOOK interacting protein 1A)
- BBX (BBX high mobility group box domain containing)
- PARD3 (par-3 family cell polarity regulator)
- RUNX2 (RUNX family transcription factor 2)
- LRRFIP1 (LRR binding FLII interacting protein 1)
- ZFAND3 (zinc finger AN1-type containing 3)
- FLOT1 (flotillin 1)
- SIPA1L1 (signal induced proliferation associated 1 like 1)
- FAT1 (FAT atypical cadherin 1)
- SBF2 (SET binding factor 2)
- NAV2 (neuron navigator 2)
- RCOR1 (REST corepressor 1)
- ANKRD10 (ankyrin repeat domain 10)
- RNF43 (ring finger protein 43)
- PNISR (PNN interacting serine and arginine rich protein)
- RPS3 (ribosomal protein S3)
- GARS1 (glycyl-tRNA synthetase 1)
- DYRK1A (dual specificity tyrosine phosphorylation regulated kinase 1A)
- NUP58 (nucleoporin 58)
- FERMT1 (FERM domain containing kindlin 1)
- SRRM2 (serine/arginine repetitive matrix 2)
- TOP1 (DNA topoisomerase I)
- MYH9 (myosin heavy chain 9)
- HNRNPA2B1 (heterogeneous nuclear ribonucleoprotein A2/B1)
- MARK3 (microtubule affinity regulating kinase 3)
- RPL26 (ribosomal protein L26)
- KDM4B (lysine demethylase 4B)
- RAB6A (RAB6A, member RAS oncogene family)
- SLC7A11 (solute carrier family 7 member 11)
- WAC (WW domain containing adaptor with coiled-coil)
- HIVEP2 (HIVEP zinc finger 2)
- ITGA2 (integrin subunit alpha 2)
- USP9X (ubiquitin specific peptidase 9 X-linked)
- CCNY (cyclin Y)
- ACTN4 (actinin alpha 4)
- PTPN12 (protein tyrosine phosphatase non-receptor type 12)
- HMGA1 (high mobility group AT-hook 1)
- SORL1 (sortilin related receptor 1)
- ANKRD12 (ankyrin repeat domain 12)
- RBPJ (recombination signal binding protein for immunoglobulin kappa J region)
- TRIO (trio Rho guanine nucleotide exchange factor)
- RPS17 (ribosomal protein S17)
- GBE1 (1,4-alpha-glucan branching enzyme 1)
- NCKAP1 (NCK associated protein 1)
- ZNRF3 (zinc and ring finger 3)
- RPL23 (ribosomal protein L23)
- ERO1A (endoplasmic reticulum oxidoreductase 1 alpha)
- ITGB1 (integrin subunit beta 1)
- ENO1 (enolase 1)
- CDC73 (cell division cycle 73)
- RPL7A (ribosomal protein L7a)
- RPS8 (ribosomal protein S8)
- RPL3 (ribosomal protein L3)
- YAP1 (Yes1 associated transcriptional regulator)
- SIK3 (SIK family kinase 3)
- IGF2BP2 (insulin like growth factor 2 mRNA binding protein 2)
- PGK1 (phosphoglycerate kinase 1)
- RPL37A (ribosomal protein L37a)
- CTNNA1 (catenin alpha 1)
- DIP2C (DIP2 acetate--CoA ligase C (putative))
- FLNA (filamin A)
- CDCP1 (CUB domain containing protein 1)
- MAP4K5 (mitogen-activated protein kinase kinase kinase kinase 5)
- ARFGEF3 (ARFGEF family member 3)
- ATP2B1 (ATPase plasma membrane Ca2+ transporting 1)
- KDM3A (lysine demethylase 3A)
- ANXA11 (annexin A11)
- RPL11 (ribosomal protein L11)
- MACF1 (microtubule actin crosslinking factor 1)
- CAMTA1 (calmodulin binding transcription activator 1)
- RTN4 (reticulon 4)
- LUC7L3 (LUC7 like 3 pre-mRNA splicing factor)
- TES (testin LIM domain protein)
- NPM1 (nucleophosmin 1)
- AHNAK (AHNAK nucleoprotein)

Decreased expression (100):
- CD55 (CD55 molecule (Cromer blood group))
- LMO7 (LIM domain 7)
- NCEH1 (neutral cholesterol ester hydrolase 1)
- EGFR (epidermal growth factor receptor)
- SERPINB1 (serpin family B member 1)
- SERINC5 (serine incorporator 5)
- ANXA1 (annexin A1)
- HDAC2 (histone deacetylase 2)
- VCL (vinculin)
- HPGD (15-hydroxyprostaglandin dehydrogenase)
- GAPDH (glyceraldehyde-3-phosphate dehydrogenase)
- PHF14 (PHD finger protein 14)
- NAALADL2 (N-acetylated alpha-linked acidic dipeptidase like 2)
- PDLIM5 (PDZ and LIM domain 5)
- KITLG (KIT ligand)
- IGFBP3 (insulin like growth factor binding protein 3)
- LOC102724023 (glutamine amidotransferase class 1 domain containing 3B)
- EMP1 (epithelial membrane protein 1)
- GPRC5A (G protein-coupled receptor class C group 5 member A)
- MTAP (methylthioadenosine phosphorylase)
- LDHA (lactate dehydrogenase A)
- HSPA5 (heat shock protein family A (Hsp70) member 5)
- CANX (calnexin)
- ZCCHC7 (zinc finger CCHC-type containing 7)
- PABPC1 (poly(A) binding protein cytoplasmic 1)
- TAF1D (TATA-box binding protein associated factor, RNA polymerase I subunit D)
- VMP1 (vacuole membrane protein 1)
- HSP90B1 (heat shock protein 90 beta family member 1)
- GDF15 (growth differentiation factor 15)
- HSPD1 (heat shock protein family D (Hsp60) member 1)
- OXR1 (oxidation resistance 1)
- OXSR1 (oxidative stress responsive kinase 1)
- BPTF (bromodomain PHD finger transcription factor)
- S100A10 (S100 calcium binding protein A10)
- KLF3 (KLF transcription factor 3)
- FNDC3A (fibronectin type III domain containing 3A)
- EIF4G3 (eukaryotic translation initiation factor 4 gamma 3)
- DDX56 (DEAD-box helicase 56)
- ITPRID2 (ITPR interacting domain containing 2)
- RALGAPA1 (Ral GTPase activating protein catalytic subunit alpha 1)
- R3HDM1 (R3H domain containing 1)
- NABP1 (nucleic acid binding protein 1)
- AKAP9 (A-kinase anchoring protein 9)
- NSRP1 (nuclear speckle splicing regulatory protein 1)
- BDP1 (BDP1 general transcription factor IIIB subunit)
- SOX4 (SRY-box transcription factor 4)
- ARF1 (ARF GTPase 1)
- ATG7 (autophagy related 7)
- BMAL2 (basic helix-loop-helix ARNT like 2)
- FBXW7 (F-box and WD repeat domain containing 7)
- SLCO1B3 (solute carrier organic anion transporter family member 1B3)
- RBM25 (RNA binding motif protein 25)
- AOPEP (aminopeptidase O (putative))
- COPB2 (coat protein complex I subunit beta 2)
- ANXA3 (annexin A3)
- SCD (stearoyl-CoA desaturase)
- CCAR1 (cell division cycle and apoptosis regulator 1)
- MDM2 (MDM2 proto-oncogene)
- BAMBI (BMP and activin membrane bound inhibitor)
- FMN1 (formin 1)
- CD36 (CD36 molecule (CD36 blood group))
- RDH13 (retinol dehydrogenase 13)
- ANKRD17 (ankyrin repeat domain 17)
- PLK2 (polo like kinase 2)
- FRAS1 (Fraser extracellular matrix complex subunit 1)
- PHLDA1 (pleckstrin homology like domain family A member 1)
- UBE3C (ubiquitin protein ligase E3C)
- SERBP1 (SERPINE1 mRNA binding protein 1)
- PTPRK (protein tyrosine phosphatase receptor type K)
- RSL1D1 (ribosomal L1 domain containing 1)
- SLC12A2 (solute carrier family 12 member 2)
- FTL (ferritin light chain)
- TRAP1 (TNF receptor associated protein 1)
- USP34 (ubiquitin specific peptidase 34)
- MT1X (metallothionein 1X)
- TNS3 (tensin 3)
- TASOR2 (transcription activation suppressor family member 2)
- DSPP (dentin sialophosphoprotein)
- CEP350 (centrosomal protein 350)
- SH3D19 (SH3 domain containing 19)
- VPS54 (VPS54 subunit of GARP complex)
- ITPKC (inositol-trisphosphate 3-kinase C)
- TUT4 (terminal uridylyl transferase 4)
- HUWE1 (HECT, UBA and WWE domain containing E3 ubiquitin protein ligase 1)
- IMMP2L (inner mitochondrial membrane peptidase subunit 2)
- ABCE1 (ATP binding cassette subfamily E member 1)
- CCND1 (cyclin D1)
- RPS19 (ribosomal protein S19)
- UBAP2 (ubiquitin associated protein 2)
- PIBF1 (progesterone immunomodulatory binding factor 1)
- VWA8 (von Willebrand factor A domain containing 8)
- ERI2 (ERI1 exoribonuclease family member 2)
- TUT7 (terminal uridylyl transferase 7)
- UBR1 (ubiquitin protein ligase E3 component n-recognin 1)
- SMCHD1 (structural maintenance of chromosomes flexible hinge domain containing 1)
- CARNMT1 (carnosine N-methyltransferase 1)
- INTS6 (integrator complex subunit 6)
- USO1 (USO1 vesicle transport factor)
- PUM3 (pumilio RNA binding family member 3)
- HERC4 (HECT and RLD domain containing E3 ubiquitin protein ligase 4)

Gene set: Irinotecan (hydrochloride)_SW48
Irinotecan (hydrochloride) perturbation in SW48 cell line (Tahoe Therapeutics)
